# CPC013 A549 6H-s4002-10.0

Organism: Homo sapiens
Source: Enrichr library LINCS L1000 Chem Pert
Set type: genes differentially expressed after treatment with a drug or compound
Resource: https://clue.io/

Up-regulated or higher (104):
- BAHD1 (bromo adjacent homology domain containing 1)
- H4C4 (H4 clustered histone 4)
- DSP (desmoplakin)
- B3GALT1 (beta-1,3-galactosyltransferase 1)
- BLOC1S1 (biogenesis of lysosomal organelles complex 1 subunit 1)
- CDK10 (cyclin dependent kinase 10)
- HSPH1 (heat shock protein family H (Hsp110) member 1)
- MAN2B1 (mannosidase alpha class 2B member 1)
- CHD3 (chromodomain helicase DNA binding protein 3)
- ARL3 (ARF like GTPase 3)
- ALDOB (aldolase, fructose-bisphosphate B)
- ADCY2 (adenylate cyclase 2)
- TTC23 (tetratricopeptide repeat domain 23)
- AMZ2 (archaelysin family metallopeptidase 2)
- ASGR2 (asialoglycoprotein receptor 2)
- RNPS1 (RNA binding protein with serine rich domain 1)
- ALDH6A1 (aldehyde dehydrogenase 6 family member A1)
- BZW1 (basic leucine zipper and W2 domains 1)
- ATP2A3 (ATPase sarcoplasmic/endoplasmic reticulum Ca2+ transporting 3)
- PPP1R17 (protein phosphatase 1 regulatory subunit 17)
- CCDC15 (coiled-coil domain containing 15)
- DEPDC5 (DEP domain containing 5, GATOR1 subcomplex subunit)
- ECEL1 (endothelin converting enzyme like 1)
- BABAM2 (BRISC and BRCA1 A complex member 2)
- BIN1 (bridging integrator 1)
- ANGPT2 (angiopoietin 2)
- FGA (fibrinogen alpha chain)
- DNAJC9 (DnaJ heat shock protein family (Hsp40) member C9)
- CCDC81 (coiled-coil domain containing 81)
- AKR1C1 (aldo-keto reductase family 1 member C1)
- TMEM255A (transmembrane protein 255A)
- BTBD7 (BTB domain containing 7)
- FAHD2A (fumarylacetoacetate hydrolase domain containing 2A)
- FMO2 (flavin containing dimethylaniline monoxygenase 2)
- ATG12 (autophagy related 12)
- ANGPTL2 (angiopoietin like 2)
- CHRNG (cholinergic receptor nicotinic gamma subunit)
- GNA11 (G protein subunit alpha 11)
- CLSPN (claspin)
- ARTN (artemin)
- CLPP (caseinolytic mitochondrial matrix peptidase proteolytic subunit)
- BBX (BBX high mobility group box domain containing)
- TMED10 (transmembrane p24 trafficking protein 10)
- ARHGAP33 (Rho GTPase activating protein 33)
- CALM1 (calmodulin 1)
- AP3S2 (adaptor related protein complex 3 subunit sigma 2)
- NUBP2 (NUBP iron-sulfur cluster assembly factor 2, cytosolic)
- GHRHR (growth hormone releasing hormone receptor)
- ACTG1 (actin gamma 1)
- CASP10 (caspase 10)
- AHNAK (AHNAK nucleoprotein)
- GABRR2 (gamma-aminobutyric acid type A receptor subunit rho2)
- ASMT (acetylserotonin O-methyltransferase)
- CRNN (cornulin)
- IGHM (immunoglobulin heavy constant mu)
- CLDN18 (claudin 18)
- AOAH (acyloxyacyl hydrolase)
- DOCK9 (dedicator of cytokinesis 9)
- ELK4 (ETS transcription factor ELK4)
- CPS1 (carbamoyl-phosphate synthase 1)
- AK2 (adenylate kinase 2)
- HAGH (hydroxyacylglutathione hydrolase)
- HESX1 (HESX homeobox 1)
- ARMH3 (armadillo like helical domain containing 3)
- DENND3 (DENN domain containing 3)
- CRYGA (crystallin gamma A)
- BEND5 (BEN domain containing 5)
- CCL5 (C-C motif chemokine ligand 5)
- AQP1 (aquaporin 1 (Colton blood group))
- ADM (adrenomedullin)
- TBC1D31 (TBC1 domain family member 31)
- ERAP1 (endoplasmic reticulum aminopeptidase 1)
- DDX19A (DEAD-box helicase 19A)
- COMT (catechol-O-methyltransferase)
- CLDN7 (claudin 7)
- HFE (homeostatic iron regulator)
- ATXN7L1 (ataxin 7 like 1)
- IPO13 (importin 13)
- DDR1 (discoidin domain receptor tyrosine kinase 1)
- EHD1 (EH domain containing 1)
- BLNK (B cell linker)
- TMEM267 (transmembrane protein 267)
- ERG (ETS transcription factor ERG)
- FOXG1 (forkhead box G1)
- CLN5 (CLN5 lysosomal BMP synthase)
- ADGRB1 (adhesion G protein-coupled receptor B1)
- RC3H2 (ring finger and CCCH-type domains 2)
- HEATR1 (HEAT repeat containing 1)
- CD55 (CD55 molecule (Cromer blood group))
- EIF1AX (eukaryotic translation initiation factor 1A X-linked)
- CENPM (centromere protein M)
- HNRNPH2 (heterogeneous nuclear ribonucleoprotein H2)
- NMT1 (N-myristoyltransferase 1)
- DNAJB5 (DnaJ heat shock protein family (Hsp40) member B5)
- DLGAP4 (DLG associated protein 4)
- ADAMTS2 (ADAM metallopeptidase with thrombospondin type 1 motif 2)
- GTF2E2 (general transcription factor IIE subunit 2)
- PPP2R5D (protein phosphatase 2 regulatory subunit B'delta)
- GPATCH8 (G-patch domain containing 8)
- EPHB1 (EPH receptor B1)
- ARHGAP25 (Rho GTPase activating protein 25)
- APOO (apolipoprotein O)
- HOXA11 (homeobox A11)
- CRYGC (crystallin gamma C)

Down-regulated or lower (118):
CALU, DTNA, IMPDH1, DYNC1LI2, CREG1, RFPL2, CXCL2, EPOR, IL22RA1, TMEM161A, LDB3, USP7, HTR5A, ELOVL6, IL12A, KIF5C, L1CAM, IBTK, KRT19P2, DMWD, PRUNE1, CAPG, IER3IP1, ATAD2, TXNRD1,
CRK, HUNK, SYNRG, DTX2, ADARB1, FAH, RAB11FIP2, CTTN, SLC38A7, GOLT1B, PLXDC1, IGF1R, KLK13, CDC42, CRTAP, PRR14, PPFIBP2, WDR7, NOX4, BNIP3, PTPN21, CYP2A7P1, PIGF, HUS1, PODXL,
KCND3, SQLE, NUP88, TM4SF1, TCFL5, ENDOU, SLC26A1, TCF3, MPP3, NR0B2, SPPL2B, BIRC5, NFKBIE, EDEM1, TAOK2, CXCR5, DDX18, PLSCR2, ITSN1, KDM4A, CYP51A1, PLP1, ATP5F1D, SHTN1, SIRT3,
RPL18, DTNB, PKLR, CASP1, ID3, CD40, TMT1A, SLC29A1, KLHL26, ITGB4, ATOSB, HAVCR1, ADCY9, PPIA, DLGAP4, TCF12, NR4A3, NR2E3, PCBD1, NAP1L1, HERPUD1, LAMB4, ITIH4, ARL2BP, ZNF83,
SULT1E1, NR0B1, ID4, PRDM5, IGHMBP2, RNASEH2A, NFATC4, PTPN22, ITGB5, OGFRL1, TAPBPL, ZNF821, DIMT1, KIR3DL1, IL11RA, TGM2, INPP4A, SSTR3
